Organism: Mus musculus (genes given as human orthologs)
Source: ChEA3 benchmark signatures
Content: genes that go up after a single transcription factor is knocked out, knocked down or overexpressed (GEO study)

Genes (384):
LY6G6F, C3, CLEC1B, SLC6A12, PPIL6, B4GALNT2, HTR7, FAM169A, NCF4, CYP26C1, ADAMTS17, SEMA6B, ADM, ADM2, CASS4, SLC2A3, GRIK3, FCER1G, AFP, LRFN2, KBTBD11, LRTM2, GIPR, OTUD7A, ST3GAL1,
F2, TMEM221, MMRN1, HOXC10, TNFAIP3, DDIT4, ALDH1L2, IRAG2, ESPN, NPAS1, ADAMTS13, GUCA1A, MATK, LTB, ZIC2, PHF3, SEMA3E, NUPR1, SNCB, GP6, SESN2, MUC13, KIF9, PRUNE2, ERO1A,
LAPTM5, LILRB4, FGB, ALDOC, LRRC4C, ZNF395, HOXB8, SOST, GLS2, PRKAB2, TMEM229A, IL4, TBXT, SLC39A5, GCM1, GP9, HOXD1, LGALS3, GP1BB, TTYH1, ANKRD37, CYP2S1, MYCT1, GATA1, HBEGF,
VEGFA, NRN1, NELL1, SERPINF2, SCG2, UAP1L1, RUNX1, RENBP, EGR1, CST7, BHLHE40, PHYHD1, DKK2, GP5, TBC1D30, NAGS, RASGRF1, CYP4B1, MAFF, LIMS2, RAX, P4HA2, LANCL3, SLC7A3, LOX,
PYGL, CLEC9A, BEAN1, CA9, WT1, CTSE, DDIT3, LINGO3, S100A1, ALOX12, TMEM40, TUBB1, ADAMTSL5, PCSK4, STC1, DEGS2, PYCR1, AGRP, APOA2, MDGA2, IRX6, TMEM213, PDGFB, KIF12, CYB5R2,
GRIN1, FYB1, SOX7, RORC, WAS, PLG, TREML1, CFB, OR2G6, SLC16A7, MCTP1, HMX3, IGFBP2, KCNK10, HNF4A, ISLR2, ATP2B2, MYOM2, PARD3B, SAMSN1, CRIM1, HOXD8, S100A6, BCL6, ZC3H6,
RSPO4, NDRG1, DBP, GDF15, MLPH, FOXA3, RARRES2, CEBPB, UPP1, GZMH, STX11, STC2, MT-ND6, ZFR2, FBXO41, PLEKHA2, SDC4, MFSD2B, FOS, GUCA2B, SPRR1A, SLC6A3, APOA1, ONECUT1, SLA,
GPR160, MEF2B, TMPRSS13, PRKCQ, CCDC81, H2BC5, NDRG2, BICDL1, GALNT12, BNIP3, HCST, PRAP1, DENND2C, F2RL2, OTX2, KCNB1, SLC41A2, TRIB3, SLC14A1, RNF207, ITGB3, RBP4, CYP26A1, HABP2, SELENBP1,
LAT, EGR4, IL10RA, SEMA4G, COL6A1, SULT6B1, ESM1, CYP26B1, PRDM9, RNF208, ADORA2A, P2RY1, MRGPRG, FSTL3, TREM2, SLC37A2, KDM3A, PTGS2, EPO, IGFBP3, TMT1A, CD226, TBXAS1, A2M, RAD9B,
CHRDL2, LONRF3, CH25H, RASGEF1A, CHD5, ITIH2, ACHE, SPP2, HK2, RAB39A, F13A1, COX4I2, SLC16A9, KCNA1, PPP1R3C, GAD1, FRMPD4, RGS18, VWA1, SOD3, KIT, GARIN1A, CHAC1, S100G, PROK1,
PF4, CXCL6, OR2T4, CRTAM, ADGRG5, LRP2, DPP6, SCEL, IL4I1, ANXA4, ASCL2, LRRC23, HEXB, VAV1, PDIA2, CCN2, SLCO2A1, TMEM217, RAB27B, STMN4, DKK4, CLSTN2, ATF3, WIF1, VLDLR,
TMEM45A, TAC1, PLA2G10, KCNJ4, SPP1, MST1, HS3ST4, ITGA2B, SFMBT2, FGF12, CPEB1, ANKRD2, AR, GPR146, PLOD2, NEFH, BTK, PIK3IP1, AMBP, KRT19, CYP11A1, PDK1, LOXL2, GABRA2, NHLRC3,
VGF, ALOXE3, LRRC24, APLP1, RPP25, AMY2A, HMX2, EGR2, CCNG2, CA12, EGLN3, FST, GP1BA, FAM163B, SLC16A6, SERPINE1, ANXA2, NRIP3, TINAGL1, NECTIN4, TRPC6, PRRG4, THBS1, CMKLR2, RORA,
F5, PAX4, ST8SIA3, LSAMP, GRAP2, P4HA1, COXFA4L2, SLC44A4, CFTR, TAC3, PLEK, EPM2A, ISG15, MAP3K21, RGS11, ENO2, SLPI, IER3, SYNGR1, IL20RA, APLN, VWF, TBR1, GYS1, SLC38A3,
GFI1B, FOSL2, CNNM1, NEIL2, UGT2B10, SHISA3, PFKFB3, KNG1, TET2, FUT1, FN3K, PITX1, PRELID2, TMEM145, KCTD16, LAMB3, KCNE3, NPY, ASNS, TRPC1, ADGRG1, SLC35D3, VSIG8, F2RL3, SLC1A2,
SLAMF9, RUNX3, FERMT3, PRSS35, C2, PTPRN, LDHD, FRMD3, TRPM5

Experiment: ARID3B KO MOUSE GSE62069 CREEDSID GENE 2591 UP
